Set: CPC006 A375 24H-rottlerin ncgc00025228-11-9.68
Species: Homo sapiens
Database: Enrichr library LINCS L1000 Chem Pert
Set type: genes differentially expressed after treatment with a drug or compound
Resource: https://clue.io/

Up-regulated or higher (131):
- ASRGL1 (asparaginase and isoaspartyl peptidase 1)
- C5 (complement C5)
- CPD (carboxypeptidase D)
- DCAF10 (DDB1 and CUL4 associated factor 10)
- DTL (denticleless E3 ubiquitin protein ligase adapter)
- DRD2 (dopamine receptor D2)
- UNC93B1 (unc-93B1 regulator of TLR signaling)
- CAV3 (caveolin 3)
- MNAT1 (MNAT1 component of CDK activating kinase)
- BUB1 (BUB1 mitotic checkpoint serine/threonine kinase)
- APOE (apolipoprotein E)
- BTF3P11 (basic transcription factor 3 pseudogene 11)
- DDX18 (DEAD-box helicase 18)
- NOSIP (nitric oxide synthase interacting protein)
- MTERF3 (mitochondrial transcription termination factor 3)
- SIGLEC8 (sialic acid binding Ig like lectin 8)
- PPARG (peroxisome proliferator activated receptor gamma)
- HNRNPAB (heterogeneous nuclear ribonucleoprotein A/B)
- CBLL1 (Cbl proto-oncogene like 1)
- TACC2 (transforming acidic coiled-coil containing protein 2)
- DAP (death associated protein)
- HSPA1L (heat shock protein family A (Hsp70) member 1 like)
- H4C4 (H4 clustered histone 4)
- CHRNA9 (cholinergic receptor nicotinic alpha 9 subunit)
- FGD1 (FYVE, RhoGEF and PH domain containing 1)
- HEMK1 (HemK methyltransferase 1, mitochondrial release factors N(5)-glutamine)
- THAP11 (THAP domain containing 11)
- PCLAF (PCNA clamp associated factor)
- VWA7 (von Willebrand factor A domain containing 7)
- MATCAP2 (microtubule associated tyrosine carboxypeptidase 2)
- FOXRED2 (FAD dependent oxidoreductase domain containing 2)
- CAPG (capping actin protein, gelsolin like)
- DARS1 (aspartyl-tRNA synthetase 1)
- AKT1 (AKT serine/threonine kinase 1)
- NR0B2 (nuclear receptor subfamily 0 group B member 2)
- DCAF11 (DDB1 and CUL4 associated factor 11)
- PLCE1 (phospholipase C epsilon 1)
- ENDOU (endonuclease, poly(U) specific)
- STIMATE (STIM activating enhancer)
- PTMA (prothymosin alpha)
- ATG5 (autophagy related 5)
- UBQLN2 (ubiquilin 2)
- C2CD5 (C2 calcium dependent domain containing 5)
- ALDH7A1 (aldehyde dehydrogenase 7 family member A1)
- HSD17B11 (hydroxysteroid 17-beta dehydrogenase 11)
- AGPAT1 (1-acylglycerol-3-phosphate O-acyltransferase 1)
- CSDE1 (cold shock domain containing E1)
- ADCY2 (adenylate cyclase 2)
- AKR1C2 (aldo-keto reductase family 1 member C2)
- COL8A2 (collagen type VIII alpha 2 chain)
- KIF15 (kinesin family member 15)
- KCNK5 (potassium two pore domain channel subfamily K member 5)
- PTK2B (protein tyrosine kinase 2 beta)
- HECW1 (HECT, C2 and WW domain containing E3 ubiquitin protein ligase 1)
- CYP2W1 (cytochrome P450 family 2 subfamily W member 1)
- NR0B1 (nuclear receptor subfamily 0 group B member 1)
- ASAP2 (ArfGAP with SH3 domain, ankyrin repeat and PH domain 2)
- UBE2C (ubiquitin conjugating enzyme E2 C)
- CDKN2D (cyclin dependent kinase inhibitor 2D)
- PCDH7 (protocadherin 7)
- CDH3 (cadherin 3)
- SPICE1 (spindle and centriole associated protein 1)
- AKR1B1 (aldo-keto reductase family 1 member B)
- CDHR1 (cadherin related family member 1)
- CDC14A (cell division cycle 14A)
- GREM2 (gremlin 2, DAN family BMP antagonist)
- ZWINT (ZW10 interacting kinetochore protein)
- IFNGR1 (interferon gamma receptor 1)
- EPOR (erythropoietin receptor)
- LAP3 (leucine aminopeptidase 3)
- PAX4 (paired box 4)
- CHMP4A (charged multivesicular body protein 4A)
- DNMT3L (DNA methyltransferase 3 like)
- MPC2 (mitochondrial pyruvate carrier 2)
- GAPVD1 (GTPase activating protein and VPS9 domains 1)
- ADH5 (alcohol dehydrogenase 5 (class III), chi polypeptide)
- MAGOHB (mago homolog B, exon junction complex subunit)
- TCF12 (transcription factor 12)
- COL1A1 (collagen type I alpha 1 chain)
- ABR (ABR activator of RhoGEF and GTPase)
- H3C3 (H3 clustered histone 3)
- DOCK6 (dedicator of cytokinesis 6)
- TATDN2 (TatD DNase domain containing 2)
- MAIP1 (matrix AAA peptidase interacting protein 1)
- MVB12B (multivesicular body subunit 12B)
- GDI2 (GDP dissociation inhibitor 2)
- ARHGEF3 (Rho guanine nucleotide exchange factor 3)
- SDHAF3 (succinate dehydrogenase complex assembly factor 3)
- CXCR6 (C-X-C motif chemokine receptor 6)
- SYNGR3 (synaptogyrin 3)
- JPT2 (Jupiter microtubule associated homolog 2)
- FERRY3 (FERRY endosomal RAB5 effector complex subunit 3)
- ITGB1BP1 (integrin subunit beta 1 binding protein 1)
- CYP4A11 (cytochrome P450 family 4 subfamily A member 11)
- BCL2L14 (BCL2 like 14)
- ATP2A3 (ATPase sarcoplasmic/endoplasmic reticulum Ca2+ transporting 3)
- CCL25 (C-C motif chemokine ligand 25)
- SMNDC1 (survival motor neuron domain containing 1)
- CCDC59 (coiled-coil domain containing 59)
- ACD (ACD shelterin complex subunit and telomerase recruitment factor)
- CAV2 (caveolin 2)
- OAT (ornithine aminotransferase)
- INF2 (inverted formin 2)
- ARHGAP35 (Rho GTPase activating protein 35)
- RASGRP2 (RAS guanyl releasing protein 2)
- INVS (inversin)
- CEP76 (centrosomal protein 76)
- MTCL1 (microtubule crosslinking factor 1)
- HNF4G (hepatocyte nuclear factor 4 gamma)
- RNF34 (ring finger protein 34)
- DLEC1 (DLEC1 cilia and flagella associated protein)
- JUN (Jun proto-oncogene, AP-1 transcription factor subunit)
- DTX3 (deltex E3 ubiquitin ligase 3)
- EZH1 (enhancer of zeste 1 polycomb repressive complex 2 subunit)
- C11orf71 (chromosome 11 open reading frame 71)
- DECR2 (2,4-dienoyl-CoA reductase 2)
- HHLA1 (HHLA1 neighbor of OC90)
- CTBP2 (C-terminal binding protein 2)
- DAPK1 (death associated protein kinase 1)
- PRKAG2 (protein kinase AMP-activated non-catalytic subunit gamma 2)
- BICRAL (BICRA like chromatin remodeling complex associated protein)
- POLE2 (DNA polymerase epsilon 2, accessory subunit)
- KRT10 (keratin 10)
- DDX31 (DEAD-box helicase 31)
- DENND2D (DENN domain containing 2D)
- ANP32A (acidic nuclear phosphoprotein 32 family member A)
- PRCP (prolylcarboxypeptidase)
- ERG (ETS transcription factor ERG)
- GMFB (glia maturation factor beta)
- GPD2 (glycerol-3-phosphate dehydrogenase 2)
- PKP3 (plakophilin 3)

Down-regulated or lower (216):
CD47, GRAMD1C, CALR, ACTB, NENF, ARHGDIB, DNAJC1, KNOP1, GABBR1, CENPA, CCL22, PAFAH1B3, CES3, LOC440792, FUBP1, KIFBP, PRUNE1, CIC, PRR5, FBXW4P1, H2AZ2, CD84, CDC14A, DNAJC22, GK,
EGFR, H2AC4, LOC440434, ATP5PB, AMH, GMPR2, DNAAF1, H2BC5, ST6GALNAC2, IPO9, CNTLN, ACOT13, ACTA1, CTSE, GTF2A1, ADGRB3, ATP5MG, AAK1, H2AC6, GPATCH3, DEGS1, ARHGEF10, ITIH3, CASP10, PPP1R13B,
WASF3, GRIN1, ZC2HC1C, CDC16, CD6, ANKRD27, ARL1, CD86, RPN1, CLN3, FAM215A, ATP8B4, CABP1, CDH18, COX6A1, HROB, FCAR, CHRNA4, TMCO1, ARMC8, ATRX, ARMC9, AICDA, HFE, TMEM97,
CDKL5, CDC123, ENPP1, GAPVD1, DNPH1, GPR25, ANXA3, FGF18, ARID1A, ARSB, AAMDC, EIF5A, ATP5MJ, HBB, CCNK, MTA1, EIF4G1, PTPRC, BCL7A, C22orf31, IKBKE, CNIH1, HLA-DRA, CACNA1I, CRK,
SATB1, GML, ARHGEF40, RPL39L, GTPBP4, CASK, DBN1, CADM4, CD69, CDC42BPA, PCM1, GUCA2B, ADAMTS2, NTRK2, GPLD1, TOR1A, CLEC7A, ARHGAP33, COA1, ASB1, MYL9, SMC4, CLDN9, CDC14B, ANO10,
ACTR5, GRN, HNRNPC, PIERCE1, DPY19L2P2, FRAT2, AGK, CCNC, COPB2, GPX7, GSTA1, GRK3, PPARD, EXOSC2, EGFL6, ADCY1, ELMO1, GCAT, SACK1E, LSR, FDFT1, H2BC9, GABRG2, FERMT2, COL5A1,
BCL6, GARNL3, ACOT7, TIMM17B, HES1, DOT1L, APC2, CPNE6, BTN3A1, COL4A6, DUSP3, GHR, ADGRE3, FLJ11292, CNPY2, TFDP1, AP4S1, FGFR2, GFI1B, CAPRIN1, CDC25A, DLX4, GMNN, ACAD8, PIGB,
C2CD2, CXCL1, DAXX, CWH43, CHL1, LYRM1, EPHA4, TRAM2, EID1, TGFBR2, GUCY1A2, DLD, COX5B, PSME2, ADO, ADAM5, ADCY2, ANKRD36BP2, IGF1R, FXYD3, TMEM230, DCAKD, APAF1, COL10A1, SNHG20,
STAT5B, BCAR3, AMD1, SHC1, CNOT4, H2AC8, OXCT1, CYLD, CETP, GMIP, STK39, AHCYL2, APPBP2, ESRRA, GNB3, BBIP1
